Organism: Homo sapiens
Source: Harmonizome dataset LINCS L1000 CMAP Signatures of Differentially Expressed Genes for Small Molecules
Set type: small molecule perturbation
Association: gene-small molecule associations by differential expression of gene following small molecule perturbation
Measurement: gene expression by L1000 assay

Increased expression (48):
- BEX4 (brain expressed X-linked 4)
- STC2 (stanniocalcin 2)
- S100A14 (S100 calcium binding protein A14)
- ANP32E (acidic nuclear phosphoprotein 32 family member E)
- HACD2 (3-hydroxyacyl-CoA dehydratase 2)
- PIP4K2C (phosphatidylinositol-5-phosphate 4-kinase type 2 gamma)
- ENO2 (enolase 2)
- ISG20 (interferon stimulated exonuclease gene 20)
- RALB (RAS like proto-oncogene B)
- USP7 (ubiquitin specific peptidase 7)
- SYBU (syntabulin)
- ADM (adrenomedullin)
- FGG (fibrinogen gamma chain)
- IQGAP2 (IQ motif containing GTPase activating protein 2)
- HLA-DQB1 (major histocompatibility complex, class II, DQ beta 1)
- IFRD1 (interferon related developmental regulator 1)
- MDK (midkine)
- DSP (desmoplakin)
- SLC2A1 (solute carrier family 2 member 1)
- POSTN (periostin)
- NRN1 (neuritin 1)
- IKZF1 (IKAROS family zinc finger 1)
- OPN3 (opsin 3)
- HMGCS1 (3-hydroxy-3-methylglutaryl-CoA synthase 1)
- MACIR (macrophage immunometabolism regulator)
- ELOVL2 (ELOVL fatty acid elongase 2)
- PTP4A1 (protein tyrosine phosphatase 4A1)
- LEF1 (lymphoid enhancer binding factor 1)
- TGFBR2 (transforming growth factor beta receptor 2)
- HMOX1 (heme oxygenase 1)
- PPP3CA (protein phosphatase 3 catalytic subunit alpha)
- IVNS1ABP (influenza virus NS1A binding protein)
- APOB (apolipoprotein B)
- CA12 (carbonic anhydrase 12)
- AKR1C3 (aldo-keto reductase family 1 member C3)
- MFAP2 (microfibril associated protein 2)
- APOA2 (apolipoprotein A2)
- TPD52 (tumor protein D52)
- F12 (coagulation factor XII)
- NGRN (neugrin, neurite outgrowth associated)
- FGB (fibrinogen beta chain)
- XBP1 (X-box binding protein 1)
- BATF3 (basic leucine zipper ATF-like transcription factor 3)
- ODC1 (ornithine decarboxylase 1)
- COCH (cochlin)
- FYB1 (FYN binding protein 1)
- PHACTR1 (phosphatase and actin regulator 1)
- TUBB2B (tubulin beta 2B class IIb)

Decreased expression (12):
1060P11.3 ID4 PDZK1IP1 PLAU PTPRD RPL39L SDC4 SFRP1 SFRP4 TARP TLR4 TXNDC9

Gene list: BRD-K83816656_-666_HA1E_6.0_h_10.0_um
